Organism: Homo sapiens
Source: Enrichr library LINCS L1000 Chem Pert
Set type: genes differentially expressed after treatment with a drug or compound
Resource: https://clue.io/

Up-regulated or higher (35):
- ABCC6 (ATP binding cassette subfamily C member 6)
- ABHD2 (abhydrolase domain containing 2, acylglycerol lipase)
- ADAM10 (ADAM metallopeptidase domain 10)
- ARHGAP4 (Rho GTPase activating protein 4)
- BAG3 (BAG cochaperone 3)
- BMP7 (bone morphogenetic protein 7)
- C2CD5 (C2 calcium dependent domain containing 5)
- CACTIN (cactin, spliceosome C complex subunit)
- CALM1 (calmodulin 1)
- CASP6 (caspase 6)
- CCDC85B (coiled-coil domain containing 85B)
- CD40 (CD40 molecule)
- CLCNKB (chloride voltage-gated channel Kb)
- CYP2A7 (cytochrome P450 family 2 subfamily A member 7)
- CYP2J2 (cytochrome P450 family 2 subfamily J member 2)
- DSC3 (desmocollin 3)
- ESRP2 (epithelial splicing regulatory protein 2)
- FGA (fibrinogen alpha chain)
- FGFR4 (fibroblast growth factor receptor 4)
- FKBP1A (FKBP prolyl isomerase 1A)
- GABRA4 (gamma-aminobutyric acid type A receptor subunit alpha4)
- GATA3 (GATA binding protein 3)
- GNB1L (G protein subunit beta 1 like)
- GPRASP3 (G protein-coupled receptor associated sorting protein family member 3)
- GREM2 (gremlin 2, DAN family BMP antagonist)
- HDGFL3 (HDGF like 3)
- IRS4 (insulin receptor substrate 4)
- KIF17 (kinesin family member 17)
- KPNB1 (karyopherin subunit beta 1)
- MVB12B (multivesicular body subunit 12B)
- NOSIP (nitric oxide synthase interacting protein)
- NTRK2 (neurotrophic receptor tyrosine kinase 2)
- SNCA (synuclein alpha)
- TNFRSF4 (TNF receptor superfamily member 4)
- ZSCAN12 (zinc finger and SCAN domain containing 12)

Down-regulated or lower (112):
- TANC2 (tetratricopeptide repeat, ankyrin repeat and coiled-coil containing 2)
- IL17RC (interleukin 17 receptor C)
- DNTTIP2 (deoxynucleotidyltransferase terminal interacting protein 2)
- TNFAIP8 (TNF alpha induced protein 8)
- APOA1 (apolipoprotein A1)
- DOCK6 (dedicator of cytokinesis 6)
- TADA3 (transcriptional adaptor 3)
- NFKBIE (NFKB inhibitor epsilon)
- AVEN (apoptosis and caspase activation inhibitor)
- AAK1 (AP2 associated kinase 1)
- HMOX1 (heme oxygenase 1)
- YIPF1 (Yip1 domain family member 1)
- ADSS2 (adenylosuccinate synthase 2)
- PMPCA (peptidase, mitochondrial processing subunit alpha)
- HEY1 (hes related family bHLH transcription factor with YRPW motif 1)
- MELK (maternal embryonic leucine zipper kinase)
- IL6ST (interleukin 6 cytokine family signal transducer)
- RARB (retinoic acid receptor beta)
- IGHM (immunoglobulin heavy constant mu)
- EDA2R (ectodysplasin A2 receptor)
- A4GALT (alpha 1,4-galactosyltransferase (P1PK blood group))
- XK (X-linked Kx blood group antigen, Kell and VPS13A binding protein)
- APMAP (adipocyte plasma membrane associated protein)
- L1CAM (L1 cell adhesion molecule)
- REEP4 (receptor accessory protein 4)
- HSPG2 (heparan sulfate proteoglycan 2)
- CCHCR1 (coiled-coil alpha-helical rod protein 1)
- HLA-DRA (major histocompatibility complex, class II, DR alpha)
- SMC3 (structural maintenance of chromosomes 3)
- ST3GAL6 (ST3 beta-galactoside alpha-2,3-sialyltransferase 6)
- ZSCAN5A (zinc finger and SCAN domain containing 5A)
- PKLR (pyruvate kinase L/R)
- PNMA2 (PNMA family member 2)
- DLG3 (discs large MAGUK scaffold protein 3)
- ZXDC (ZXD family zinc finger C)
- WASHC4 (WASH complex subunit 4)
- PHC1 (polyhomeotic homolog 1)
- RPA1 (replication protein A1)
- AKR1C3 (aldo-keto reductase family 1 member C3)
- NR2F6 (nuclear receptor subfamily 2 group F member 6)
- KCND2 (potassium voltage-gated channel subfamily D member 2)
- ACADL (acyl-CoA dehydrogenase long chain)
- STX1A (syntaxin 1A)
- LRRC14 (leucine rich repeat containing 14)
- ARSD (arylsulfatase D)
- IER3IP1 (immediate early response 3 interacting protein 1)
- L1TD1 (LINE1 type transposase domain containing 1)
- WSB2 (WD repeat and SOCS box containing 2)
- ZNF83 (zinc finger protein 83)
- NOS2 (nitric oxide synthase 2)
- ALDH18A1 (aldehyde dehydrogenase 18 family member A1)
- RPL18 (ribosomal protein L18)
- PREPL (prolyl endopeptidase like)
- EPS8 (EGFR pathway substrate 8, signaling adaptor)
- ID4 (inhibitor of DNA binding 4)
- EIF4B (eukaryotic translation initiation factor 4B)
- LPCAT4 (lysophosphatidylcholine acyltransferase 4)
- NPBWR2 (neuropeptides B and W receptor 2)
- ABCC6 (ATP binding cassette subfamily C member 6)
- NPEPL1 (aminopeptidase like 1)
- SLC27A3 (solute carrier family 27 member 3)
- COMT (catechol-O-methyltransferase)
- ARPC2 (actin related protein 2/3 complex subunit 2)
- RREB1 (ras responsive element binding protein 1)
- AFG3L2 (AFG3 like matrix AAA peptidase subunit 2)
- ZWINT (ZW10 interacting kinetochore protein)
- TRPM3 (transient receptor potential cation channel subfamily M member 3)
- DPF2 (double PHD fingers 2)
- IL22RA1 (interleukin 22 receptor subunit alpha 1)
- KBTBD2 (kelch repeat and BTB domain containing 2)
- IDH3G (isocitrate dehydrogenase (NAD(+)) 3 non-catalytic subunit gamma)
- CHD5 (chromodomain helicase DNA binding protein 5)
- CNOT3 (CCR4-NOT transcription complex subunit 3)
- ETF1 (eukaryotic translation termination factor 1)
- PMP22 (peripheral myelin protein 22)
- NOTCH2 (notch receptor 2)
- TALDO1 (transaldolase 1)
- ATP2B1 (ATPase plasma membrane Ca2+ transporting 1)
- CHD8 (chromodomain helicase DNA binding protein 8)
- ITGA8 (integrin subunit alpha 8)
- WNT7A (Wnt family member 7A)
- ZNF821 (zinc finger protein 821)
- FGF14 (fibroblast growth factor 14)
- PNLIPRP2 (pancreatic lipase related protein 2 (gene/pseudogene))
- NR4A3 (nuclear receptor subfamily 4 group A member 3)
- KCNJ16 (potassium inwardly rectifying channel subfamily J member 16)
- CDC14B (cell division cycle 14B)
- CORO1A (coronin 1A)
- GNPDA1 (glucosamine-6-phosphate deaminase 1)
- ZNF586 (zinc finger protein 586)
- ZWILCH (zwilch kinetochore protein)
- IL16 (interleukin 16)
- EYA2 (EYA transcriptional coactivator and phosphatase 2)
- COPS8 (COP9 signalosome subunit 8)
- HNRNPH2 (heterogeneous nuclear ribonucleoprotein H2)
- CDT1 (chromatin licensing and DNA replication factor 1)
- OTUB1 (OTU deubiquitinase, ubiquitin aldehyde binding 1)
- SYNRG (synergin gamma)
- CASP1 (caspase 1)
- INSL3 (insulin like 3)
- RRN3 (RNA polymerase I transcription factor RRN3)
- ENOPH1 (enolase-phosphatase 1)
- PRAF2 (PRA1 domain family member 2)
- DNAI2 (dynein axonemal intermediate chain 2)
- CENPS (centromere protein S)
- ZXDB (zinc finger X-linked duplicated B)
- HUWE1 (HECT, UBA and WWE domain containing E3 ubiquitin protein ligase 1)
- IFI44L (interferon induced protein 44 like)
- TCF12 (transcription factor 12)
- ZSWIM1 (zinc finger SWIM-type containing 1)
- FERMT2 (FERM domain containing kindlin 2)
- ITGB3 (integrin subunit beta 3)

Gene list: CPC015 A549 24H-dibenzyline-10.0
